CPC017 A549 6H-gsk-3b inhibitor viii-10.0
Homo sapiens, Enrichr library LINCS L1000 Chem Pert

Set type: genes differentially expressed after treatment with a drug or compound
Resource: https://clue.io/

Up-regulated or higher (55):
- B4GALT4 (beta-1,4-galactosyltransferase 4)
- BAG3 (BAG cochaperone 3)
- BCAR3 (BCAR3 adaptor protein, NSP family member)
- BTD (biotinidase)
- CILP (cartilage intermediate layer protein)
- CTSS (cathepsin S)
- CTSZ (cathepsin Z)
- CYP2E1 (cytochrome P450 family 2 subfamily E member 1)
- DBP (D-box binding PAR bZIP transcription factor)
- DLEC1 (DLEC1 cilia and flagella associated protein)
- DNMT1 (DNA methyltransferase 1)
- DYNC1LI2 (dynein cytoplasmic 1 light intermediate chain 2)
- ECHDC2 (enoyl-CoA hydratase domain containing 2)
- FGF5 (fibroblast growth factor 5)
- FKBP4 (FKBP prolyl isomerase 4)
- GCLC (glutamate-cysteine ligase catalytic subunit)
- HUNK (hormonally up-regulated Neu-associated kinase)
- HUS1 (HUS1 checkpoint clamp component)
- IDH3A (isocitrate dehydrogenase (NAD(+)) 3 catalytic subunit alpha)
- IDH3B (isocitrate dehydrogenase (NAD(+)) 3 non-catalytic subunit beta)
- IFNA2 (interferon alpha 2)
- IL16 (interleukin 16)
- ITGA2B (integrin subunit alpha 2b)
- ITGA4 (integrin subunit alpha 4)
- KCNK5 (potassium two pore domain channel subfamily K member 5)
- KIAA0509
- KLHL21 (kelch like family member 21)
- KRT31 (keratin 31)
- LAMA2 (laminin subunit alpha 2)
- MAP2K7 (mitogen-activated protein kinase kinase 7)
- MPP3 (MAGUK p55 scaffold protein 3)
- MYOZ1 (myozenin 1)
- NABP1 (nucleic acid binding protein 1)
- NALF2 (NALCN channel auxiliary factor 2)
- NAXD (NAD(P)HX dehydratase)
- NPR2 (natriuretic peptide receptor 2)
- NR0B1 (nuclear receptor subfamily 0 group B member 1)
- NR0B2 (nuclear receptor subfamily 0 group B member 2)
- P2RY14 (purinergic receptor P2Y14)
- P2RY2 (purinergic receptor P2Y2)
- PDK3 (pyruvate dehydrogenase kinase 3)
- PPFIBP2 (PPFIB scaffold protein 2)
- PPIA (peptidylprolyl isomerase A)
- PPP2R5D (protein phosphatase 2 regulatory subunit B'delta)
- PREPL (prolyl endopeptidase like)
- RASGRF1 (Ras protein specific guanine nucleotide releasing factor 1)
- RBCK1 (RANBP2-type and C3HC4-type zinc finger containing 1)
- SMG7-AS1 (SMG7 antisense RNA 1)
- ST18 (ST18 C2H2C-type zinc finger transcription factor)
- SYNRG (synergin gamma)
- TANC2 (tetratricopeptide repeat, ankyrin repeat and coiled-coil containing 2)
- TCF12 (transcription factor 12)
- XBP1 (X-box binding protein 1)
- ZXDB (zinc finger X-linked duplicated B)
- ZXDC (ZXD family zinc finger C)

Down-regulated or lower (63):
ARHGAP33, GYG2, INPP5D, CENPM, CD81, ATP5PD, GATA3, SNHG20, CEP83, C6orf62, NPRL2, FST, ACO2, ADIPOR2, RARB, ERG, CDC45, IL1B, EDNRB, FPGS, PTBP2, ANKRD12, KIF2C, EPAS1, DKK3,
CDHR1, ARTN, CDK6, CASKIN2, CASP10, ASMT, ABHD5, APOOL, CCDC81, CLN3, ANK2, EPS8, MYLK, MYDGF, DPM3, ERGIC3, PNLIPRP2, FDFT1, CEP135, ABI2, MELK, HFE, DR1, CGGBP1, GTF2E2,
EP300, CALM1, CD8B, PMPCA, COG7, CDKN1C, ERAP1, EDEM2, DAO, GPRASP3, BRD4, TRIB1, APEH
